Gene set: Raji Subline Apto-253 253R GSE111928 1
Species: Homo sapiens
Database: Enrichr library RNAseq Automatic GEO Signatures Human
Study: GSE111928
Set type: genes differentially expressed between conditions of a GEO RNA-seq study

Up-regulated or higher (250):
PROM1 NABP1 COL9A3 TSPAN33 ZC3H12C MTUS1 ABCG2 TBC1D4 DCTD GNPDA2 SEMA7A CELF6 BCHE PYCR1 RPL32P29 SLC7A11 LIG4 ARHGAP17 TRAF1 PTPRO SLC30A9 IL32 CD59 EVL CNR2
FCGBP SLC24A4 APOD KEL APOBEC3H GVINP1 POLR1D HK2 IL24 IGHA1 RP4-635E18.9 CFAP97 ZMAT1 N4BP2L2 CELF2 MYH15 RP11-848G14.5 CCL22 ENPP3 ABCB1 IL1R2 GAPT CCDC146 LAMTOR3 PSD3
SOX30 DNAH12 IPCEF1 PDLIM1 HSPB7 TYW3 TFEC MT1X MRPS31P5 CD244 CLDN16 EFEMP1 EDN1 MTTP FGFR1 SYNGR2 TNFSF4 HLA-DQB1 LTA TTLL3 ZNF514 IGHV1-69-2 PARP15 AK8 RNF213
ACSM3 CCL3 LY9 KLHL13 PDE1B MMAA TXNIP SLC39A10 OCIAD1 RPS4XP16 ARLN OR7E12P LYN CASP10 RSPH1 TNFAIP3 UBAC2 FNIP2 FCGR2C IGHE RNASEL ABCA9 UBE2K CNR1 PPP1R9B
GIMAP2 IGHA2 CYP3A4 SNX11 PHOX2B GPR18 TMEM154 TEX14 HUNK GABRR2 GUF1 ZNF80 GCA CLYBL LPIN1 SYT17 SSXP10 TRIM22 CXCR2 TP53I11 SLAMF7 DGKH HLA-DPB2 A2ML1 MACF1
DUSP5 NLGN3 MPEG1 APOLD1 RP11-15B24.5 ATP8A1 CBFA2T3 SSTR2 MUC15 PCCA CLEC4A ZBTB37 RBMS3 SGCA MEIKIN UFM1 TMEM175 PIGG CYSLTR2 GIPC2 FCRL5 SPN AKAP11 TGFBR2 SSTR3
IGHV1-69 HSPA7 RXRA ST6GALNAC3 BCL2 H2AC6 CCL5 ATP5ME LGALS9 ARPC4-TTLL3 CXCL9 CD200R1 NSG1 DNASE1L3 CLUHP5 SMIM20 KCNN3 RP11-640N20.6 CLN5 OVGP1 AMY2B AFF1 RASSF4 INPP4B KLF3
HSPA6 PAIP2B ASB2 PHACTR1 MRFAP1 CELSR3 IL21R HLA-DQA1 ITM2B GRIN2C P2RY12 SUB1 DHRS12 ZNF732 RP11-15J10.1 RP11-159D12.5 ERCC5 MT2A SPRED2 PFN1P8 ATP10D SELENOW RP11-478C6.6 TMCC3 MVP
HCG22 ANKRD10 ZNG1F PATL2 SCML4 RAPGEF3 ROCK1P1 RP11-478C6.5 RP11-61L23.2 BMP2K CAPN3 BCAS1 IL40 FCMR THSD1 ZMAT3 GPR183 GPR174 SUGT1P3 MASP2 AP000769.1 RP11-384K6.6 ITGAX CD69 CLCNKA
DNAJC5B TNFRSF9 CD83 AC015688.3 LAMC3 ICA1 CCR6 GRM8 PCDHGA12 PTGS1 CD86 FRMD4A MYT1 TXLNGY FCGR2A PLXNC1 H2BC12 NCF2 GSAP P2RY10 TMEM273 SLC25A5 PLAGL1 DDB2 SOFU1

Down-regulated or lower (250):
ABHD10, ABR, AC010970.2, AC141272.1, ACAT1, ACY3, ADAM17, ADI1, AGK, AJUBA, AKT3, ALAD, ALDH3A2, ANKMY2, ANKRD50, ANKRD52, ANXA5, APOBEC3C, ARHGEF11, ARHGEF18, ARL2, ARL3, ARMCX5, ASTE1, ATRN,
ATXN7L1, BACE2, BCR, BIK, BMP7, C16orf54, CABLES2, CACNB4, CAMK1D, CASP2, CCDC181, CCDC69, CCND1, CD27, CDC123, CDC25B, CDCA2, CENPN, CEP128, CERK, CES4A, CH17-212P11.4, CHD1L, CHML, CHST4,
CLTB, CNNM4, COCH, COQ3, CORO6, CPNE3, CRYBG3, CTB-133G6.1, CTD-2207O23.3, CTNNA1, CYB5A, DAB2IP, DAG1, DBNDD1, DEPTOR, DHTKD1, DIS3L, DMXL2, DNAJC6, DNMT3B, DOK1, DOP1B, DPYSL2, DRC10, DTX1,
DTX3, DYNC2H1, E2F6, EIF4EBP1, EXD2, FAM167A, FAM171A2, FAM217B, FANCA, FCHO1, FGD6, FRMD6, FZD1, GASK1B, GATM, GCFC2, GNB4, GNPTAB, GPER1, GPLD1, GPR158, GRK2, GSTM1, H1-4, H1-5,
H2BC17, H3C12, H3C14, H3C15, H3C2, H4C2, H4C3, HDAC7, HENMT1, HGSNAT, HOXA3, HOXA5, HOXA6, HRK, HTATIP2, IFITM2, IFITM3, IFT57, IGHG2, IGHM, IGHV3-21, IGHV3-23, IGHV3-30, IGHV3-33, IGHV3-48,
IGHV3-74, IGHV3OR16-9, IGHV7-81, IGKC, IGKV2-28, IGKV3-20, IGLC5, IGLV1-44, IL1RAP, IL27RA, INMT-MINDY4, IRS1, ITGB1BP1, ITPR3, ITPRID2, ITSN1, JUP, KANK2, KCNH2, KCNK12, KDM5B, KIAA0040, KIFBP, KLHL25, KLHL9,
LDLRAP1, LMNA, LRP11, MAGED4, MAGI3, MANEAL, MAP1A, MAP3K5, MAPKBP1, MELTF, MINDY4, MLEC, MME, MTA3, MTCL1, MYBL2, NAGA, NCKAP5, NDRG3, NEO1, NLRP11, NQO1, OSR2, PBK, PCDHGC3,
PIK3C2B, PIP4P2, PLEKHA2, PLP2, PPID, PPP4R4, PRKAR2B, PROB1, PROSER2, PUDP, PYGO1, PYGO2, QPCTL, RAB11A, RAB20, RAD51D, RASAL1, RBM14, REEP2, RFX2, RIPK1, RP11-330H6.5, SAMD10, SANBR, SARM1,
SCARB2, SCML2, SDK1, SDR42E1, SEPTIN8, SERPINB6, SH3RF1, SHANK2, SHROOM1, SIGLEC10, SKIL, SLC1A4, SLC29A1, SLC45A3, SLC48A1, SMPDL3A, SNTB2, SORBS2, SPARCL1, SPECC1, SPIRE1, ST14, STRADB, STS, SUMO3,
SUSD3, SYP, TCF7, TIGD2, TJP2, TP53BP2, TRIB1, TTC7A, TUBB2A, TUBB3, TWSG1, UEVLD, ULBP3, UPF2, USP40, VEGFB, WWC1, XBP1, ZBED8, ZBTB38, ZDHHC2, ZDHHC21, ZNF211, ZNF385B, ZNF518B
